# Kdm1a KD mouse GSE25423 sample 302

Organism: Mus musculus
Source: Enrichr library Gene Perturbations from GEO
Set type: genes differentially expressed after knockdown, knockout, mutation or overexpression of the named gene
Resource: http://www.ncbi.nlm.nih.gov/geo/

Up-regulated or higher (337):
1110038B12Rik, 4933412E12Rik, Abracl, Acot2, Actg1, Adam9, AI607873, Aida, Aldoa, Antxr2, Anxa3, Apod, Arf6, Asns, Atf4, Atf5, Atp1b3, Atp6v0e, Atp6v1c1, Axl, B2m, B4galt5, Bst2, C1qbp, Cacybp,
Capza2, Casp4, Ccl2, Ccl5, Ccl7, Ccl8, Ccnd2, Cct2, Cct3, Cct6a, Cd151, Cd274, Cd47, Cdc34, Cdk4, Cdkn1a, Cdkn2a, Cebpb, Chac1, Cited2, Clec2d, Clic4, Cmpk2, Cnbp, Cndp2,
Cnn2, Coro1b, Cox18, Cox5a, Csprs, Cstb, Ctps1, Cxcl1, Cxcl10, Cxcl5, Cyb5r1, Daxx, Dazap2, Ddit3, Ddit4, Ddx39a, Degs1, Dhx15, Dnaja1, Dtx3l, Dynlt3, Eif1, Eif2ak2, Eif2s2, Eif3c,
Eif4a1, Eif4ebp1, Eif5a, Elmod2, Eno1b, Eprs1, Erh, F2r, F3, Fkbp9, Ftl1, Ftl2-ps, G3bp2, Gadd45a, Gars1, Gbp10, Gbp2, Gbp3, Gbp6, Gbp7, Ghitm, Cycs, Gm13363, GM19420, Gm19579,
GM20253, Gm20559, Gm3150, Gm5643, Gm6756, Gm8096, Gm8203, Gm9706, Gng12, Gnl3, Golga7, Gps1, Grina, Grn, Gvin1, Gyg1, H2-D1, H2-K1, H2-L, H2-M3, H2-Q6, H2-T22, H2-T23, H2az1, Helz2,
Herc6, Hint1, Hmox1, Hspa9, Hspd1, Iars1, Ifi202b, Ifi203, Ifi204, Ifi205, Ifi211, Ifi35, Ifi44, Ifi47, Ifih1, Ifit1, Ifit2, Ifit3, Ifitm3, Ifrd1, Igf2bp2, Igtp, Iigp1, Irf1, Irf7,
Irgm1, Irgm2, Irx1, Isg15, Isg20, Lamp1, Lamp2, Lamtor5, Larp1, Lgals3, Lgals3bp, Lgals8, Lgals9, Litaf, LOC100503923, Lonp1, Loxl3, Lrrc58, Lrrc8a, Lsm14a, Ly6a, Ly6c1, Ly6e, M6pr, Map2k1,
Marchf5, Mcm6, Mdm2, Med10, Melk, Mitd1, Mlkl, Mndal, Mpeg1, Mrpl22, Mrpl32, Ms4a4d, Msn, Mt2, Mx1, Mx2, Myd88, Nmi, Naa20, Naf1, Nampt, Nars1, Ndufb6, Neat1, Nfe2l1,
Nlrc5, Nop58, Nptn, Nupr1, Oas1a, Oas1b, Oasl2, Ogfr, Oser1, Parp12, Parp14, Parp9, Pcbp1, Pcgf5, Pfn1, Pgam1, Pgd, Pgk1, Phc2, Phf11d, Phgdh, Pkm, Plaat3, Plac8, Plk2,
Plscr2, Pno1, Pnp, Pnp2, Ppp1ca, Pptc7, Prdx1, Prl2c2, Psat1, Psma5, Psma7, Psmb10, Psmb2, Psmb3, Psmb8, Psmb9, Psmd14, Psme1, Psme2, Ptges3, Rab5a, Rab5c, Ran, Ranbp1, Rap1b,
Rap2c, Rbm43, Rela, Rhoc, Rnf114, Rnf139, Rnf213, Rpia, Rpl22l1, Rpl27, Rps11, Rps13, Rps15a, Rps27a, Rps27l, Rsad2, Samd9l, Samhd1, Sars1, Scpep1, Serpinb9, Serpinh1, Set, Setdb2, Shisa5,
Slc19a2, Slc25a22, Slc3a2, Slc40a1, Slc7a5, Slfn2, Slfn8, Slfn9, Smim15, Snhg1, Snhg12, Snhg6, Snrpb, Xdh, Sppl2a, Sqstm1, Stat1, Sumo1, Syngr2, Taf9-ps, Tap2, Tapbp, Tars1, Tbrg1, Tcea1,
Tent5a, Tgif1, Tgtp1, Thbd, Thbs1, Timm10, Timm23, Tlr3, Tmbim6, Tmem126a, Tmem140, Tmem184b, Tmsb4x, Tnfrsf12a, Tor1aip1, Tor1aip2, Tor3a, Tpi1, Trib3, Trim25, Trim30a, Trim30d, Tspo, Txn1, U2af1,
Ubc, Ube2d3, Ube2l6, Usp17la, Usp18, Vapa, Vdac3, Xaf1, Ybx3, Zbp1, Zfas1, Znfx1

Down-regulated or lower (263):
Etfb Vdac2 Manf Kdelr1 Thbs2 Tle2 Atraid Mmp2 Ndufa13 Rnf145 C1s1 Rhoq Anapc5 Prkar2b Arhgef25 Ntan1 Copz2 Sesn3 Acot7 Anxa2 Pdgfrb Sparcl1 Rcn3 Pdgfc Hadh
Asnsd1 Basp1 Col1a1 Angptl4 Cpe Spp1 Eid1 Pkd2 Eif4b Itm2c Nrep Fam217b Cst3 Ccdc80 Sparc Megf8 Lpl Frmd6 Aspn Dnm1 Ech1 Rpl18a Sh3pxd2a Tspan3 Laptm4a
Ndufb10 Fabp5 Sub1 Prdx3 Fam114a1 Gm11702 Acat1 Ppic Loxl1 Postn Marcks Sec24d Smyd2 Tcp1 H1f2 Tmem176b Rpl28 Mdh2 Bicc1 Plin3 Oaf Cyp2c55 Ap3s1 Zcchc24 Rbm3
Atp5f1a Mylip Atp5pd Scara5 Atp5mf Colec12 Cnih1 Ndufa8 Calr Emp3 Fndc3b Eef1a1 Slc35e3 Dpysl2 Ift46 Plpp3 Rasa3 Sec23a Fau Ufsp2 Rps14 AI256396 Anxa5 Gm16409 Tceal9
Gm14419 Eci2 Col4a5 Vkorc1 LHFP Egr1 Pcyox1 Myl6 Ldhb Ndufv3 Hmgb1l Cox4i1 Gpr153 Romo1 Col6a1 Pabpn1 Cnpy2 Cd81 Tsc22d1 Col3a1 Eif4a2 Dlk1 Gm12508 Ddr2 Col4a2
Rpl27a Plpp1 Cox7a2 Pigp Rpl3 Trappc1 Serf2 P4hb Bgn Gpx8 Col1a2 H2ac18 Ost4 Ctla2a Oaz1-ps Pdcd4 Tcf7l1 Lox Srsf5 Fbln2 Gsta4 Adamts12 Agt Gstp1 Cd302
Rpl6 Osr1 Gm10709 Cox6b1 Col4a1 Fkbp3 Gstm2 Rps5 Cav1 Snrnp27 S100a4 Arpc1b Fnta Uqcrh Gabarap Dap Gchfr Commd3 Rps2 Cxcl12 Limd1 Suclg1 Cd248 Gm5526 Dad1
Eef1g Bag1 Aimp1 LOC100503055 Paip2 Gm12481 BC094435 Thy1 S100a10 Hmgb1 Fah Erp29 Crlf1 Lxn Il2 Rpl36 Gstm5 Rpl10 H2bc22 Tpst1 Abcg2 Rpl11 Myl12b Rpl4 Slc25a4
Cox8a Clk1 Akap12 Gm2710 Ndufb11 Arl3 Col5a2 Srp14 Gm4076 Tmsb10 Rpl7a Col27a1 Ssr3 Gm10268 Sh3bgrl3 Ppib Dnm3os Gas1 Sned1 Cd9 Mgp Rps7 Uba52 Ltbp2 Hnrnpa3
Anapc13 Acadm GM3601 Ifi27 Rpl21 Naca Rps15 Appl2 Mcee Cope Rpl13 Septin9 GM19558 Col6a3 Pmp22 Rpl8 Maged1 Rps27rt Pgrmc1 Higd2a Sdf2 Rps6-ps4 Cdk5rap3 Lamb1 Dynlrb1
Cfdp1 Svil Akr1b8 Eva1b Fabp4 Rpl37a Col6a2 Nup107 Selenop Snu13 Anp32a Maged2 Serpinf1

Study: GSE25423
